# loperamide-1533

Organism: Homo sapiens
Source: Harmonizome dataset CMAP Signatures of Differentially Expressed Genes for Small Molecules
Set type: small molecule perturbation
Association: gene-small molecule associations by differential expression of gene following small molecule perturbation
Measurement: gene expression by microarray

Increased expression (98):
CCRL2 MDFI DOCK5 HOXB6 TGFB2 ZMYM6 SPON2 NR5A2 DDIT3 SSX3 ZNF606 A1CF HFE GSN CDON TK2 VAC14 PLEKHA6 ZNF783 CHAC1 NT5M CLEC11A TUBA3C APBA2 GPER1
ACTL8 SLCO1C1 OASL IFIT1 DEPP1 STARD13 IL36RN IL21R ICAM1 COL1A1 CYP3A5 LRRFIP1 SEMA3F SERPINF1 GOLGA6A SOX15 LOC202181 BHLHE41 CDADC1 SLC7A11 LPIN1 PMS2P3 FOXG1 TRIM2 PBX2
DLX2 INSIG1 SLC12A8 RAB27B ISG20 GPATCH4 FBXO21 PADI1 RPS6KA6 HYAL1 PER1 BTN2A2 MTCP1 INHBE IFIT2 UTY MAFF HMGCS1 ATF3 MYH2 CLIP3 DDIT4 MXD4 AKAP8L MFAP3L
HSPG2 UTP14A GK SARM1 MPZ JAK3 MEGF6 ZFP37 TP63 MZF1 ERCC2 REM1 ADPRM MVD CSF1 PMAIP1 TSPAN9 SYNJ2 HOMER3 LDLR GPR137 ARHGEF17 HIVEP3

Decreased expression (99):
- ALKBH1 (alkB homolog 1, histone H2A dioxygenase)
- ALKBH4 (alkB homolog 4, lysine demethylase)
- ALPK1 (alpha kinase 1)
- AMPD2 (adenosine monophosphate deaminase 2)
- ARAF (A-Raf proto-oncogene, serine/threonine kinase)
- ARC (activity regulated cytoskeleton associated protein)
- ARRB1 (arrestin beta 1)
- ASB13 (ankyrin repeat and SOCS box containing 13)
- ATP8B2 (ATPase phospholipid transporting 8B2)
- BCL2L2 (BCL2 like 2)
- BIK (BCL2 interacting killer)
- C6orf47 (chromosome 6 open reading frame 47)
- CAPN5 (calpain 5)
- CDC42EP1 (CDC42 effector protein 1)
- CISH (cytokine inducible SH2 containing protein)
- CLSTN2 (calsyntenin 2)
- CNNM1 (cyclin and CBS domain divalent metal cation transport mediator 1)
- CORO7 (coronin 7)
- CTSF (cathepsin F)
- CTSV (cathepsin V)
- DNMT3B (DNA methyltransferase 3 beta)
- DSN1 (DSN1 component of MIS12 kinetochore complex)
- DYNC2I1 (dynein 2 intermediate chain 1)
- EHD3 (EH domain containing 3)
- ERCC6L (ERCC excision repair 6 like DNA helicase)
- ERO1A (endoplasmic reticulum oxidoreductase 1 alpha)
- FAN1 (FANCD2 and FANCI associated nuclease 1)
- FBRS (fibrosin)
- FBXL6 (F-box and leucine rich repeat protein 6)
- FER (FER tyrosine kinase)
- FGD1 (FYVE, RhoGEF and PH domain containing 1)
- GLCE (glucuronic acid epimerase)
- GMPR (guanosine monophosphate reductase)
- GRPR (gastrin releasing peptide receptor)
- INPP5J (inositol polyphosphate-5-phosphatase J)
- IPO8 (importin 8)
- IRF2BP1 (interferon regulatory factor 2 binding protein 1)
- ITPKB (inositol-trisphosphate 3-kinase B)
- LRP6 (LDL receptor related protein 6)
- MAST3 (microtubule associated serine/threonine kinase 3)
- MCOLN1 (mucolipin TRP cation channel 1)
- METTL2B (methyltransferase 2B, tRNA N3-cytidine)
- MFSD11 (major facilitator superfamily domain containing 11)
- MMP9 (matrix metallopeptidase 9)
- MOCS3 (molybdenum cofactor synthesis 3)
- MVP (major vault protein)
- NAT10 (N-acetyltransferase 10)
- NCS1 (neuronal calcium sensor 1)
- NPIPB3 (nuclear pore complex interacting protein family member B3)
- OLFML3 (olfactomedin like 3)
- P2RY6 (pyrimidinergic receptor P2Y6)
- P3H4 (prolyl 3-hydroxylase family member 4 (inactive))
- PARD6A (par-6 family cell polarity regulator alpha)
- PITPNM1 (phosphatidylinositol transfer protein membrane associated 1)
- PLCXD1 (phosphatidylinositol specific phospholipase C X domain containing 1)
- PLEKHO2 (pleckstrin homology domain containing O2)
- PLXNA3 (plexin A3)
- PODXL2 (podocalyxin like 2)
- PPT2 (palmitoyl-protein thioesterase 2)
- PROCR (protein C receptor)
- RABL6 (RAB, member RAS oncogene family like 6)
- RAD51AP1 (RAD51 associated protein 1)
- RASSF1 (Ras association domain family member 1)
- RGS19 (regulator of G protein signaling 19)
- RNF123 (ring finger protein 123)
- RNF2 (ring finger protein 2)
- RNF43 (ring finger protein 43)
- RPUSD2 (RNA pseudouridine synthase domain containing 2)
- SERINC5 (serine incorporator 5)
- SERPINA5 (serpin family A member 5)
- SH2B3 (SH2B adaptor protein 3)
- SLC2A8 (solute carrier family 2 member 8)
- SLC68A1 (solute carrier family 68 member 1)
- SOWAHC (sosondowah ankyrin repeat domain family member C)
- SPAG1 (sperm associated antigen 1)
- SPIDR (scaffold protein involved in DNA repair)
- SPINK4 (serine peptidase inhibitor Kazal type 4)
- STAG3 (STAG3 cohesin complex component)
- STAG3L4 (STAG3 cohesin complex component like 4 (pseudogene))
- STARD5 (StAR related lipid transfer domain containing 5)
- STRA6 (signaling receptor and transporter of retinol STRA6)
- SULT4A1 (sulfotransferase family 4A member 1)
- SUV39H2 (SUV39H2 histone lysine methyltransferase)
- SYCP2 (synaptonemal complex protein 2)
- TAF13 (TATA-box binding protein associated factor 13)
- TAF1A (TATA-box binding protein associated factor, RNA polymerase I subunit A)
- TEDC2 (tubulin epsilon and delta complex 2)
- TESC (tescalcin)
- TNS2 (tensin 2)
- TRAIP (TRAF interacting protein)
- UBE2W (ubiquitin conjugating enzyme E2 W)
- ZBTB48 (zinc finger and BTB domain containing 48)
- ZBTB6 (zinc finger and BTB domain containing 6)
- ZMAT3 (zinc finger matrin-type 3)
- ZNF134 (zinc finger protein 134)
- ZNF180 (zinc finger protein 180)
- ZNF480 (zinc finger protein 480)
- ZNF747 (zinc finger protein 747)
- ZNF76 (zinc finger protein 76)
